Organism: Homo sapiens
Source: Harmonizome dataset Tahoe Therapeutics Tahoe 100M Perturbation Atlas
Set type: drug perturbation
Association: gene-drug perturbation associations by differential expression of gene following drug perturbation
Measurement: gene expression by RNA-seq

Increased expression (100):
- GRB10 (growth factor receptor bound protein 10)
- UBC (ubiquitin C)
- TSC22D2 (TSC22 domain family member 2)
- ERO1A (endoplasmic reticulum oxidoreductase 1 alpha)
- IGFBP3 (insulin like growth factor binding protein 3)
- FAM13A (family with sequence similarity 13 member A)
- FNDC3B (fibronectin type III domain containing 3B)
- TOP1 (DNA topoisomerase I)
- BHLHE40 (basic helix-loop-helix family member e40)
- NPEPPS (aminopeptidase puromycin sensitive)
- RBPJ (recombination signal binding protein for immunoglobulin kappa J region)
- KMT2E (lysine methyltransferase 2E (inactive))
- SLC2A1 (solute carrier family 2 member 1)
- S100A6 (S100 calcium binding protein A6)
- PTMA (prothymosin alpha)
- HSP90B1 (heat shock protein 90 beta family member 1)
- LAMB3 (laminin subunit beta 3)
- RPL4 (ribosomal protein L4)
- GPRC5A (G protein-coupled receptor class C group 5 member A)
- KDM5B (lysine demethylase 5B)
- SDC4 (syndecan 4)
- SEMA3B (semaphorin 3B)
- MXD1 (MAX dimerization protein 1)
- COPA (coat protein complex I subunit alpha)
- RNF145 (ring finger protein 145)
- MBOAT2 (membrane bound glycerophospholipid O-acyltransferase 2)
- PGK1 (phosphoglycerate kinase 1)
- G0S2 (G0/G1 switch 2)
- UBA6 (ubiquitin like modifier activating enzyme 6)
- PLAU (plasminogen activator, urokinase)
- GNAS (GNAS complex locus)
- ARID4B (AT-rich interaction domain 4B)
- CD109 (CD109 molecule)
- TMEM165 (transmembrane protein 165)
- SLC5A3 (solute carrier family 5 member 3)
- MSI2 (musashi RNA binding protein 2)
- CANX (calnexin)
- LIMCH1 (LIM and calponin homology domains 1)
- RAB1A (RAB1A, member RAS oncogene family)
- STRN3 (striatin 3)
- HILPDA (hypoxia inducible lipid droplet associated)
- P4HA1 (prolyl 4-hydroxylase subunit alpha 1)
- SEC23A (SEC23 homolog A, COPII component)
- PABPC1 (poly(A) binding protein cytoplasmic 1)
- DYRK1A (dual specificity tyrosine phosphorylation regulated kinase 1A)
- VEGFA (vascular endothelial growth factor A)
- HSP90AB1 (heat shock protein 90 alpha family class B member 1)
- MAP4K5 (mitogen-activated protein kinase kinase kinase kinase 5)
- CLIP4 (CAP-Gly domain containing linker protein family member 4)
- TM4SF1 (transmembrane 4 L six family member 1)
- BASP1 (brain abundant membrane attached signal protein 1)
- OGA (O-GlcNAcase)
- FOSL1 (FOS like 1, AP-1 transcription factor subunit)
- GARS1 (glycyl-tRNA synthetase 1)
- PFKFB4 (6-phosphofructo-2-kinase/fructose-2,6-biphosphatase 4)
- FAM162A (family with sequence similarity 162 member A)
- AHNAK (AHNAK nucleoprotein)
- QKI (QKI, KH domain containing RNA binding)
- SAMD4A (sterile alpha motif domain containing 4A)
- SMURF2 (SMAD specific E3 ubiquitin protein ligase 2)
- P4HB (prolyl 4-hydroxylase subunit beta)
- GNB1 (G protein subunit beta 1)
- MKLN1 (muskelin 1)
- ADAM9 (ADAM metallopeptidase domain 9)
- SLC2A3 (solute carrier family 2 member 3)
- WASF2 (WASP family member 2)
- GNPDA1 (glucosamine-6-phosphate deaminase 1)
- SOX4 (SRY-box transcription factor 4)
- B4GALT5 (beta-1,4-galactosyltransferase 5)
- FAM168A (family with sequence similarity 168 member A)
- MIER1 (MIER1 transcriptional regulator)
- CERT1 (ceramide transporter 1)
- F3 (coagulation factor III, tissue factor)
- USP3 (ubiquitin specific peptidase 3)
- RNASE3 (ribonuclease A family member 3)
- PRRC1 (proline rich coiled-coil 1)
- CALR (calreticulin)
- PPP1R15A (protein phosphatase 1 regulatory subunit 15A)
- RAD21 (RAD21 cohesin complex component)
- TMEM263 (transmembrane protein 263)
- CD2AP (CD2 associated protein)
- IRF6 (interferon regulatory factor 6)
- PDIA4 (protein disulfide isomerase family A member 4)
- WAC (WW domain containing adaptor with coiled-coil)
- ANKRD11 (ankyrin repeat domain 11)
- SEMA4B (semaphorin 4B)
- PAG1 (phosphoprotein membrane anchor with glycosphingolipid microdomains 1)
- TFG (trafficking from ER to golgi regulator)
- ATOSA (atos homolog A)
- ENO1 (enolase 1)
- HLA-A (major histocompatibility complex, class I, A)
- PTP4A2 (protein tyrosine phosphatase 4A2)
- PLOD2 (procollagen-lysine,2-oxoglutarate 5-dioxygenase 2)
- ITGA3 (integrin subunit alpha 3)
- SUPT5H (SPT5 homolog, DSIF elongation factor subunit)
- PUM1 (pumilio RNA binding family member 1)
- PTPRJ (protein tyrosine phosphatase receptor type J)
- FUT8 (fucosyltransferase 8)
- LMAN1 (lectin, mannose binding 1)
- SACK1A (scaffolding CK1 anchoring protein A)

Decreased expression (100):
- FN1 (fibronectin 1)
- ITGA2 (integrin subunit alpha 2)
- GAPDH (glyceraldehyde-3-phosphate dehydrogenase)
- LAMC2 (laminin subunit gamma 2)
- CALM2 (calmodulin 2)
- DCBLD2 (discoidin, CUB and LCCL domain containing 2)
- HSPA8 (heat shock protein family A (Hsp70) member 8)
- TXNRD1 (thioredoxin reductase 1)
- CTNNB1 (catenin beta 1)
- ASPH (aspartate beta-hydroxylase)
- EXT1 (exostosin glycosyltransferase 1)
- NDRG1 (N-myc downstream regulated 1)
- NPM1 (nucleophosmin 1)
- HNRNPH1 (heterogeneous nuclear ribonucleoprotein H1)
- TPT1 (tumor protein, translationally-controlled 1)
- MYH9 (myosin heavy chain 9)
- DSPP (dentin sialophosphoprotein)
- YWHAZ (tyrosine 3-monooxygenase/tryptophan 5-monooxygenase activation protein zeta)
- RPL7 (ribosomal protein L7)
- NAMPT (nicotinamide phosphoribosyltransferase)
- STAT1 (signal transducer and activator of transcription 1)
- RPS2 (ribosomal protein S2)
- DSG2 (desmoglein 2)
- ELL2 (elongation factor for RNA polymerase II 2)
- PARP14 (poly(ADP-ribose) polymerase family member 14)
- MKI67 (marker of proliferation Ki-67)
- ZSWIM6 (zinc finger SWIM-type containing 6)
- FBXO32 (F-box protein 32)
- RPLP2 (ribosomal protein lateral stalk subunit P2)
- CD44 (CD44 molecule (IN blood group))
- POTEF (POTE ankyrin domain family member F)
- RPL11 (ribosomal protein L11)
- HNRNPDL (heterogeneous nuclear ribonucleoprotein D like)
- CLTC (clathrin heavy chain)
- HNRNPA2B1 (heterogeneous nuclear ribonucleoprotein A2/B1)
- EIF1 (eukaryotic translation initiation factor 1)
- SGMS2 (sphingomyelin synthase 2)
- NAV2 (neuron navigator 2)
- HSPA5 (heat shock protein family A (Hsp70) member 5)
- EEF1A1 (eukaryotic translation elongation factor 1 alpha 1)
- RNF19A (ring finger protein 19A, RBR E3 ubiquitin protein ligase)
- DDX5 (DEAD-box helicase 5)
- TBL1XR1 (TBL1X/Y related 1)
- MSN (moesin)
- FHIT (fragile histidine triad diadenosine triphosphatase)
- GOLGA4 (golgin A4)
- HMGB2 (high mobility group box 2)
- TUBB4B (tubulin beta 4B class IVb)
- BRD2 (bromodomain containing 2)
- MBNL1 (muscleblind like splicing regulator 1)
- SFPQ (splicing factor proline and glutamine rich)
- PRRC2C (proline rich coiled-coil 2C)
- RPL38 (ribosomal protein L38)
- RPL37A (ribosomal protein L37a)
- EGFR (epidermal growth factor receptor)
- TJP1 (tight junction protein 1)
- ARHGAP5 (Rho GTPase activating protein 5)
- ANO6 (anoctamin 6)
- LAMC1 (laminin subunit gamma 1)
- RPL9 (ribosomal protein L9)
- RPL12 (ribosomal protein L12)
- VMP1 (vacuole membrane protein 1)
- MACC1 (MET transcriptional regulator MACC1)
- UBR5 (ubiquitin protein ligase E3 component n-recognin 5)
- DST (dystonin)
- RPL3 (ribosomal protein L3)
- MYO5B (myosin VB)
- RPS3 (ribosomal protein S3)
- OSMR (oncostatin M receptor)
- IL6ST (interleukin 6 cytokine family signal transducer)
- PLEC (plectin)
- CD55 (CD55 molecule (Cromer blood group))
- DTNA (dystrobrevin alpha)
- DAPP1 (dual adaptor of phosphotyrosine and 3-phosphoinositides 1)
- CAPN2 (calpain 2)
- RPS29 (ribosomal protein S29)
- SVIL (supervillin)
- ADAR (adenosine deaminase RNA specific)
- TXNIP (thioredoxin interacting protein)
- HIVEP2 (HIVEP zinc finger 2)
- GBE1 (1,4-alpha-glucan branching enzyme 1)
- RPL17-C18orf32 (RPL17-C18orf32 readthrough)
- ANXA1 (annexin A1)
- SAMD12 (sterile alpha motif domain containing 12)
- ERRFI1 (ERBB receptor feedback inhibitor 1)
- TAX1BP1 (Tax1 binding protein 1)
- CSNK1A1 (casein kinase 1 alpha 1)
- RAB11FIP1 (RAB11 family interacting protein 1)
- PLSCR1 (phospholipid scramblase 1)
- RPL15 (ribosomal protein L15)
- NFKB1 (nuclear factor kappa B subunit 1)
- EZR (ezrin)
- TRIO (trio Rho guanine nucleotide exchange factor)
- TACSTD2 (tumor associated calcium signal transducer 2)
- PAPOLA (poly(A) polymerase alpha)
- VGLL3 (vestigial like family member 3)
- CCNB1 (cyclin B1)
- CNBP (CCHC-type zinc finger nucleic acid binding protein)
- SFTPA2 (surfactant protein A2)
- ATXN1 (ataxin 1)

Gene list: Regorafenib_NCI-H2347
Regorafenib perturbation in NCI-H2347 cell line (Tahoe Therapeutics)
